# ETV6 (DataSet_03_075)

Organism: Homo sapiens
Source: KnockTF
Method: differential expression after knockdown or knockout of a transcription factor or cofactor; direction is not given

Most changed genes, in the source's order (500):
ETV6, LRRC58, CENPQ, HMOX1, TSPAN2, CENPE, ELOVL7, SPOPL, CITED1, CASP3, SOX6, DMXL1, ASPM, PHIP, ARHGAP11A, MEST, ZNF107, CEP97, CARNMT1, BACH1, CEP152, CKAP2, ITPR2, KIF20B, CEP290,
B4GALT6, AKAP9, ELMOD2, BDP1, HELLS, SCNN1A, UGT8, ATAD2, INTS2, CRYGS, CENPF, CASP8AP2, SACS, KIF14, VPS13C, AFG2A, MCTP1, SCAI, LBH, ZNF469, ZBED6, POLQ, TMEM87B, SLC30A7, TET2,
WDHD1, RPGRIP1L, SAMD9, CYB5R2, MSH2, MAD2L1, KNTC1, CHIC1, CHD1, CPA4, NPY1R, ANLN, TFPI, CHD9, PANX1, STS, PLP1, ZNF138, KNL1, WNK3, CENPK, NT5E, C18orf54, DDX60, SMC2,
KIF15, ERCC6L, SMC5, ZNF148, RBL1, FRS2, AHCTF1, LOC100129550, GPR180, KLHL15, PANK3, BRIP1, PAK6, SGTB, SYNE2, PITPNM3, OSGIN2, GTF2H2B, DMXL2, KIF11, ARHGAP5, GRHL1, ANKRD28, CCDC138, CCDC88A,
PRRG4, TOP2A, IL6ST, FUBP1, ZBTB20, CCL2, TGFBR1, ETAA1, FIGNL1, SECISBP2L, XRN1, GXYLT1, SGPL1, SACM1L, GOLGA4, TPR, CITED2, NCAPG, TMED5, ITGB1, H2BC12, DNAJB4, CWF19L2, ZNF467, ZBTB46,
ABCB10, CHI3L1, PSD4, EDEM3, UCA1, RAD51AP1, REV3L, DCLK1, CHSY3, DYNLT3, EGR1, GALNT17, GABBR2, PBK, ANKRD44, TMEM158, DGKH, STRN, SGPP1, DDX21, NFIB, RFC3, PNPLA8, GLCE, ATRX,
STK3, SMC4, SLCO4A1, N4BP2, CD2AP, POLK, LIFR, ATP7A, SENP1, TAF9B, GFPT1, HIPK3, CCDC50, MAP3K9, MIB1, CCDC102B, RECQL, KLHL8, MNS1, PPP1CC, MIER3, OTUD6B, ELF1, PRKAR2B, RPS6KA5,
TOX, LARP4, NAV3, ATP13A3, RBM12B, GALNT1, YES1, GCLM, USP46, TOPBP1, LNPEP, FMR1, PDS5B, RARRES2, APCDD1, BLTP1, ZNF264, NANOS1, RALGPS2, PSKH1, CHST1, APC, MRE11, CRELD1, SLAIN2,
AHNAK2, NR0B1, XRCC4, TMOD2, ZDHHC20, CPNE4, NUF2, EFCAB7, TMEM170B, FOXO1, ORAI3, PI15, C5orf34, MACIR, CCDC77, ZNF652, CHML, PTPN13, KIF18A, NUP160, ADAM10, NDC80, DSCC1, TKTL1, CKAP2L,
MANEA, GNG12, NIN, DICER1, ZNF292, CCND1, IGFBP5, WDR76, ZNF532, NIPBL, ANKRD12, LATS1, CLOCK, FAM135A, PLK4, ADAM9, SKIC3, GIMAP2, TMEM100, NFKB1, SYNJ1, PRKD3, ZFP36L1, PGM2L1, ZNF518B,
NUS1, HMMR, CENPI, LFNG, RTTN, CD24, WASHC4, ANO6, ROPN1B, NHLRC2, IFI44, FADS3, RBKS, INTS8, RBM41, MCM10, DDIT4L, DLGAP5, ERCC4, FAP, SMCHD1, DIAPH3, CCDC28B, DNAJC13, PLEKHH2,
DNAI3, MKNK2, DENND5B, ZNF43, CA11, RAB11FIP4, SRGAP3, ARL13B, IL1RAP, OLFML2B, KLHDC9, ZNF678, PTPRJ, GPD1L, COL9A3, PCGF5, DKFZP586I1420, FKTN, FAM111A, COL8A1, RRP15, RICTOR, ROCK2, PGM2, CDK1,
BAZ1A, CCDC15, NCEH1, IGF2BP3, SMURF2, NEDD4, TGFB3, BLM, ANKRD33B, SNX16, CEP78, LBR, STK36, DRAM1, KCNJ2, SYNPO, CLSPN, PTPRZ1, MBP, CFI, DENND2A, EPHB3, SGMS2, GNAZ, BTN3A3,
RNF6, IPO7, EMSY, ZBTB44, ROPN1, PLEKHA7, ESF1, RASSF8, RAVER2, ZNF503, ZFC3H1, TTK, TCL1B, HOXB3, PAPOLG, ZNF700, WDR35, ACTR6, PRKAB2, MTSS1, PARD6B, ZNF367, ARHGAP19, MTF2, RNF217,
DNA2, DEK, NEMP1, H2BC5, MEF2A, RWDD4, CEP350, LTN1, PIK3CD, A2M, DPY19L3, ZNF829, RGS4, RAB27A, CNTLN, CTR9, ISYNA1, MAN1C1, S1PR2, ZC3H6, SAMD9L, DST, NEIL3, OXR1, SLTM,
RND3, POLA1, TBC1D4, RGMA, FXR1, ZNF92, CSGALNACT2, ATP11C, MCM8, HAT1, USP38, EMP1, ATAD5, LPP, OTUD3, NUFIP2, LOX, CCDC82, CRISPLD1, RASGRP1, ARID4A, NHS, THOC2, CH25H, MED13,
UBE3C, NPAT, OBI1, SLC38A9, KRT80, PDZD8, PDZRN3, BLCAP, ZNF704, SBNO1, ASXL2, KCTD20, ERI2, PPP1R16A, SLC48A1, EPSTI1, ZC3H13, PATJ, TIAM1, AIMP2, DENND1B, HAUS6, IFT80, RAD54B, THSD7A,
FOXQ1, PDZD2, PIERCE1, REL, PGGT1B, PKP2, MYSM1, SERTAD4, MPHOSPH9, SPC25, ELK4, RAB8B, RGMB, ERBIN, GCC2, METTL9, SGO2, LCORL, STYX, NEK1, SSH1, UBASH3B, AASS, CPAP, POLE2,
SLC2A13, THAP10, SMC6, CSF1, ZEB2, FANCL, INPP5F, TNRC6A, ABCA3, RPGR, PAPPA, SLC16A9, RUBCN, AGL, GTF2F2, CGN, ENTPD7, CEP295, CEP192, KMT5B, PLCD4, SLC25A24, KRT15, ZNF234, NEFL,
PRICKLE1, SLC2A12, CCNJ, HAUS3, CAV2, BNIP2, GAB1, SMNDC1, SYTL4, ACTA2, ALDH3B1, PHACTR2, GPI, PLEKHG4, H2AC6, SYT1, RAB26, PROX1, KCNH2, COL4A6, SREBF1, EXO1, FAABTP, FAM234B, TMED8
